Organism: Homo sapiens
Source: Harmonizome dataset NIBR DRUG-seq U2OS MoA Box Gene Expression Profiles
Set type: drug perturbation
Association: gene-drug perturbation associations by differential expression of gene following drug perturbation
Measurement: gene expression by RNA-seq

Increased expression (17):
- GAPDH (glyceraldehyde-3-phosphate dehydrogenase)
- PQBP1 (polyglutamine binding protein 1)
- TMSB10 (thymosin beta 10)
- RPL28 (ribosomal protein L28)
- S100A2 (S100 calcium binding protein A2)
- TRAP1 (TNF receptor associated protein 1)
- RRP9 (ribosomal RNA processing 9, U3 small nucleolar RNA binding protein)
- S100A6 (S100 calcium binding protein A6)
- RPS24 (ribosomal protein S24)
- BAG6 (BAG cochaperone 6)
- UPP1 (uridine phosphorylase 1)
- MYL6 (myosin light chain 6)
- CRYAB (crystallin alpha B)
- OSBPL11 (oxysterol binding protein like 11)
- S100A11 (S100 calcium binding protein A11)
- ARF1 (ARF GTPase 1)
- OAZ1 (ornithine decarboxylase antizyme 1)

Decreased expression (1):
DHRS2

Gene list: BB-05-NK66_0.1uM
Dose=0.1uM, [(3R)-1-[2-(1,2-oxazol-3-ylamino)-2-oxoethyl]-1-azoniabicyclo[2.2.2]octan-3-yl] (2R)-2-cyclopentyl-2-hydroxy-2-phenylacetate (Novartis, 87456973)
Link: https://pubchem.ncbi.nlm.nih.gov/compound/87456973
